Organism: Mus musculus
Source: Enrichr library RummaGEO DrugPerturbations 2025
Set type: genes differentially expressed after treatment with a drug or compound
Resource: https://rummageo.com/

Up-regulated or higher (388):
Aaas, Abcb1b, Abhd12, Abhd4, Acaa1a, Acad11, Acp5, Adar, Adgb, Adra1d, Adrb2, Aen, Afg1l, Aga, Agbl2, Aif1, Ak1, Angptl4, Ano3, Anpep, Apaf1, Apoe, Arhgap9, Arl11, Ass1,
Atp6ap1, Azin2, B2m, Batf2, Bbc3, Bbs7, Bcam, Bloc1s2, Bmal2, Bscl2, Bst2, Btg2, C1qa, C1qb, C1qc, C3ar1, Calhm2, Calhm6, Casp7, Ccl5, Ccng1, Cd274, Cd55, Cd68, Cd80,
Cd81, Cd84, Cdc34, Cdc42bpg, Cdkn1a, Celf5, Cercam, Cfap95, Cfb, Cgref1, Ch25h, Ckap2, Clca2, Clcn7, Clec5a, Cmpk2, Cmtr1, Cndp2, Commd3, Cox6b2, Cpped1, Cpt1c, Cryga, Csf1, Cst7,
Ctsb, Ctsc, Ctsd, Ctss, Dcxr, Ddias, Ddit4l, Ddx24, Def6, Dennd2c, Dglucy, Dhh, Dhx35, Dhx58, Dmrtb1, Dnm3, Gpt, Dtx3l, Dyrk3, Eci2, Eda2r, Efna3, Ei24, Eif2ak2, Entrep2,
Ephx1, Ercc5, Evi2a, Evi2b, Exoc4, Fam216a, Fam222a, Fas, Fbxw9, Fcer1g, FCGR1A, Fndc10, Fpr1, FTL, Fxyd1, Gadl1, Gas6, Gatm, Gdf15, Gdf5, Ggta1, Gjb5, Glipr1, Glud1, Gna15,
Gnb1l, Gpr65, Gria3, Gsdmd, Gtse1, H2aj, Hacd2, Hck, Hcls1, Helz2, Herc6, Hexb, Hk3, Hoatz, Hs6st2, Hsdl2, Hsh2d, Htatip2, Ier5, IFI27L2, Ifi35, Ifih1, Ifit2, Ift27, Igf2bp1,
Igll1, Igsf9b, Ikbke, Il10ra, Il10rb, Il18bp, Il21r, Il27, Il7, Inka2, Inpp5d, Insyn2a, Irf1, Irf7, Irf9, Isg15, Itgal, Itpripl1, Kank3, Kbtbd12, Kcna1, Kcne5, Kcnh4, Mpp1, Klhl26,
Klhl42, Klrk1, Lacc1, Laptm4a, Laptm5, Lcn8, Lcp2, Lgals3bp, Lgals8, Lgals9, Lgmn, Lif, Lpcat2, Lrrc25, Lrrc28, Lrrc57, Lrsam1, Ltc4s, Lzic, Mab21l3, Mapkapk3, Matn1, Mcam, Mcm3ap, Mdga1,
Mdm2, Mettl6, Mgmt, Milr1, Mitd1, Mlana, Mmp13, Ms4a10, Ms4a14, Ms4a7, Psap, Mx1, Mybl1, Myd88, Nmi, N4bp1, Nceh1, Ncf2, Nexmif, Nfe2l2, Nkg7, Nkx2-9, Nkx3-1, Nlrc5, Npc2,
Npsr1, Nuak2, Nubp1, Nup42, Oas3, Orai2, P2ry13, P2ry6, Padi6, Parp10, Parp12, Parp14, Parp9, Parvg, Pigf, Pgpep1, Phlda3, Pidd1, Pierce1, Pkib, Pla2g7, Plcd4, Plcl2, Plin2, Plk5,
Plpbp, Pm20d1, Pmaip1, Ppm1d, Ppm1h, Ppp1r9b, Ppp2r2c, Pros1, Prps2, Prss56, Psmb10, Psmb8, Psmb9, Psrc1, Pten, Ptp4a3, Pttg1ip2, Rab32, Rab40c, Rab44, Rab5c, Rap2a, Rap2b, Rbck1, Rbm43,
Rd3, Rev1, Rhod, Rigi, Rnf169, Rnf213, Robo3, Rprm, Rps27l, Rrp36, Rsad2, Rtp4, Rxylt1, Samd3, Samd9l, Samhd1, Scimp, Scn3b, Sco2, Scrt2, Selplg, Septin8, Spic, Sesn2, Sfmbt1,
Sh3bgrl2, Shisa5, Slamf6, Slc15a3, Slc19a2, Slc22a7, Slc26a1, Slc33a1, Slc37a2, Slc66a3, Slit3, Smim30, Sncg, Snx10, Snx11, Spaca9, Spryd4, Srxn1, St18, Stard3nl, Stat1, Stat2, Sulf2, Sult6b1, Sumf1,
Svop, Syt12, Tap1, Tap2, Tapbp, Tasl, Tbc1d2, Tdrd5, Tdrd7, Polk, Them5, Themis2, Thyn1, Tmbim4, Tmed6, Tmem106a, Tmem14a, Tmem171, Tmem19, Tmem37, Tmem43, Tnfrsf10b, Tnfrsf17, Tnfsf4, Tob1,
Tomm20l, Top3b, Tor1aip1, Tor3a, Tpp1, Trafd1, Trem2, Treml2, Trerf1, Trex1, Trim11, Trim21, Trim26, Trim6, Trim7, Trp53inp1, Trpm2, Trpm5, Tubb4b, Txk, Tyrp1, Uba7, Ube2l6, Ubl3, Unc93b1,
Usp18, Vav1, Vcam1, Vnn1, Vopp1, Vps36, Wdr35, Wdr91, Xaf1, Zfp365, Zmat3, Znfx1, Zup1

Down-regulated or lower (205):
A1bg, Abtb2, Acat1, Adamts17, Adamts18, Adgra3, Adgrl1, Alas2, Aldoc, Amot, Ankrd13b, Ap4m1, Arhgef19, Arhgef40, Asap2, Atat1, Atxn2l, Atxn7l2, B4galnt4, B4galt2, Bcl11a, Bcl6b, Cacna1b, Cand2, Capn6,
Ccar2, Cdh4, Ceacam20, Chd3, Cimap1a, Cimap1c, Cldn2, Col7a1, Col9a1, Cplx2, Creb3l2, Ctnna3, Ddx23, Dennd11, Dlk1, Dlk2, Doc2b, Dpysl3, Dvl2, Edar, Efhd1, Efna2, Efnb3, Egflam, Egr2,
Eif4b, Elovl6, Emilin3, Epb41, Etv6, Extl1, F2rl3, Fam178b, Fasn, Fbxo44, Fer1l5, Fhl3, Foxo4, Fzd2, Gcat, Gdi1, Gga3, Gjd3, Gmeb1, Gnas, Gnpat, Gpr156, Gpx6, Gramd2a, Gramd4,
Gtf2i, Hes5, Heyl, Hmbox1, Hmg20a, Hmgcs1, Igf1r, Igfbpl1, Igsf3, Igsf9, Insig1, Itgb3, Itih6, Jakmip2, Kank4, Kcnc3, Kdm4b, Kel, KIAA0408, KIAA1549L, KIAA1958, Kif3c, Kndc1, Lbhd2, Ldlr,
Lingo2, Llgl1, LOC728392, Lpar2, Lrrc75a, Lss, Lurap1, Lzts3, Maco1, Maged1, Mast3, Matcap1, Men1, Meox1, Mims2, Mkrn2, Mllt3, Mroh2a, Mxi1, Mycl, Nckap5l, Neurl4, Nisch, Nlgn1, Nrep,
Odam, Oxct1, Pacs1, Pank1, Pdha1, Pdk1, Pdp2, Pdzrn4, Pex5, Phf21a, Plekhg2, Plekhg3, Plin3, Plod1, Plxna3, Pnma8a, Pnma8b, Ppp2r2b, Prkca, Prodh, Prom2, Prr12, Prss33, Ptpn3, Ptprs,
Pycr1, Rcn1, Ripply1, Rnf144a, Ror1, Sall2, Samd14, Sema4c, Sema6a, Six5, Slc29a4, Smim32, Snca, Snx22, Sox13, Sox8, Spag4, Spire1, Sppl2b, Sptb, Sqle, Srebf2, St6galnac2, Stard4, Stk32a,
Stradb, Sufu, Tcf3, Tead2, Tekt1, Tes, Tgif2, Tlcd2, Tm7sf2, Tmem266, Tmem278, Tram2, Trmt9b, Tspan3, Tspan5, Tspan7, Ttyh1, Ttyh3, Txlna, Vasn, Vxn, Zbtb12, Zfat, Zfp341, Zfp532,
Zfp661, Zfp827, Zfta, ZNF184, ZNF282

Gene set: GSE133683 3 V 0 DOXORUBICIN MOUSE
Study: GSE133683
